# CRCGN017_MCF10A.WT.HP_24H:D01

Organism: Homo sapiens
Source: Harmonizome dataset Carcinogenome Chemical Perturbation Carcinogenicity Signatures
Set type: small molecule perturbation
Association: gene-small molecule perturbation associations by differential expression of gene following small molecule perturbation
Measurement: gene expression by L1000 assay

omeprazole 100.0 um perturbation at 24 h in MCF10A.WT.HP (Carcinogenome)

Increased expression (18):
- MAMLD1 (mastermind like domain containing 1)
- TXNRD1 (thioredoxin reductase 1)
- PTGS2 (prostaglandin-endoperoxide synthase 2)
- COMP (cartilage oligomeric matrix protein)
- UGDH (UDP-glucose 6-dehydrogenase)
- CCDC92 (coiled-coil domain containing 92)
- DHRS2 (dehydrogenase/reductase 2)
- DCUN1D4 (defective in cullin neddylation 1 domain containing 4)
- CCL2 (C-C motif chemokine ligand 2)
- GLRX (glutaredoxin)
- DFFA (DNA fragmentation factor subunit alpha)
- FIP1L1 (factor interacting with PAPOLA and CPSF1)
- EGR1 (early growth response 1)
- ANO1 (anoctamin 1)
- NUCB2 (nucleobindin 2)
- IL13RA1 (interleukin 13 receptor subunit alpha 1)
- HMGA2 (high mobility group AT-hook 2)
- GCLM (glutamate-cysteine ligase modifier subunit)

Decreased expression (17):
CD81, COG2, STUB1, CCNB1, ADRB2, NFIL3, ANKRD10, WASHC4, LYPLA1, REEP5, SGK1, CREG1, TCEAL4, MYOG, CASZ1, LRPAP1, CIAPIN1
